Organism: Homo sapiens
Source: Harmonizome dataset Carcinogenome Chemical Perturbation Carcinogenicity Signatures
Set type: small molecule perturbation
Association: gene-small molecule perturbation associations by differential expression of gene following small molecule perturbation
Measurement: gene expression by L1000 assay

Increased expression (31):
SSBP2 WIF1 PACSIN3 SNX11 TXNRD1 HBA1 CDPF1 BHMT2 GLRX STIMATE UPP1 SQSTM1 CALB1 GRWD1 MATN2 PUDP FAT1 ARHGEF5 LYPD3 BCAR3 ZNF593 ARHGEF10L KLHL21 DYSF CYB5R1
FSD1 PSG7 MDFI AEN IL4R SREK1IP1

Decreased expression (23):
- MCUR1 (mitochondrial calcium uniporter regulator 1)
- NPDC1 (neural proliferation, differentiation and control 1)
- PSMD10 (proteasome 26S subunit, non-ATPase 10)
- LDHB (lactate dehydrogenase B)
- NKX2-2 (NK2 homeobox 2)
- PPP2R3C (protein phosphatase 2 regulatory subunit B''gamma)
- MELK (maternal embryonic leucine zipper kinase)
- ANXA3 (annexin A3)
- CHORDC1 (cysteine and histidine rich domain containing 1)
- DDIT4 (DNA damage inducible transcript 4)
- TROAP (trophinin associated protein)
- GNAS (GNAS complex locus)
- TTC13 (tetratricopeptide repeat domain 13)
- ZNF184 (zinc finger protein 184)
- JMJD6 (jumonji domain containing 6, arginine demethylase and lysine hydroxylase)
- FOXM1 (forkhead box M1)
- PRKCB (protein kinase C beta)
- RANBP9 (RAN binding protein 9)
- FOXRED2 (FAD dependent oxidoreductase domain containing 2)
- CD69 (CD69 molecule)
- AGPAT1 (1-acylglycerol-3-phosphate O-acyltransferase 1)
- MDC1 (mediator of DNA damage checkpoint 1)
- TNFRSF1A (TNF receptor superfamily member 1A)

Set: CRCGN015_MCF10A_48H:A14
2-amino-5-(5-nitro-2-furyl)-1,3,4-thiadiazole 32.15 um perturbation at 48 h in MCF10A (Carcinogenome)
